# CPC015 PHH 24H-phenolphthalein-10.0

Organism: Homo sapiens
Source: Enrichr library LINCS L1000 Chem Pert
Set type: genes differentially expressed after treatment with a drug or compound
Resource: https://clue.io/

Up-regulated or higher (77):
NRF1, NOL7, COL4A3, MGRN1, ZSCAN12, RREB1, ZNF839, PTPRC, RBCK1, L1CAM, ZPBP, CTBP2, CD80, LOX, ZYX, CUL9, USP7, QKI, ITGA5, ATP2B1, WFDC8, SFI1, GNAT1, AFF1, IFNW1,
HYAL4, ZNF93, PPFIBP2, PRAMEF12, LAMB4, IMPDH1, P2RY2, ABI2, ATF1, ZRSR2, CXXC1, AKAP13, ZZEF1, ITGBL1, PPIA, ZNHIT1, IFNGR1, PPP2R5B, ENDOU, NPR2, PVR, MDN1, SRCAP, ZSCAN16, HNRNPH3,
ATP6V0E1, CD40, ZNRF4, ITIH4, PRAMEF11, CAPG, POLR1HASP, WSB1, AAK1, ALDH9A1, ZNF84, CYCS, CHD5, APOA1, NEU2, OGFRL1, TAF6, ZP2, IDH3A, P2RY14, NR2E3, CAP2, GABBR2, PLCB3, GOLPH3,
DNTTIP2, NPY

Down-regulated or lower (91):
- ABHD2 (abhydrolase domain containing 2, acylglycerol lipase)
- AGO2 (argonaute RISC catalytic component 2)
- AHNAK (AHNAK nucleoprotein)
- AKIRIN2-AS1
- ANXA11 (annexin A11)
- APEH (acylaminoacyl-peptide hydrolase)
- APOC4 (apolipoprotein C4)
- APOOL (apolipoprotein O like)
- ASB4 (ankyrin repeat and SOCS box containing 4)
- ASCL1 (achaete-scute family bHLH transcription factor 1)
- ASGR2 (asialoglycoprotein receptor 2)
- ASH1L (ASH1 like histone lysine methyltransferase)
- ATG10 (autophagy related 10)
- ATP2B2 (ATPase plasma membrane Ca2+ transporting 2)
- ATXN10 (ataxin 10)
- AURKA (aurora kinase A)
- B3GALT1 (beta-1,3-galactosyltransferase 1)
- BBS7 (Bardet-Biedl syndrome 7)
- BCKDK (branched chain keto acid dehydrogenase kinase)
- BLNK (B cell linker)
- BLOC1S1 (biogenesis of lysosomal organelles complex 1 subunit 1)
- BNC2 (basonuclin zinc finger protein 2)
- BRCA2 (BRCA2 DNA repair associated)
- BTBD7 (BTB domain containing 7)
- BZW2 (basic leucine zipper and W2 domains 2)
- CD320 (CD320 molecule)
- CD8B (CD8 subunit beta)
- CDC45 (cell division cycle 45)
- CEACAM1 (CEA cell adhesion molecule 1)
- CENPS (centromere protein S)
- CETN3 (centrin 3)
- CGGBP1 (CGG triplet repeat binding protein 1)
- CGREF1 (cell growth regulator with EF-hand domain 1)
- CHD3 (chromodomain helicase DNA binding protein 3)
- CIAO3 (cytosolic iron-sulfur assembly component 3)
- CIRSR (corepressor of RBPJ and splicing regulator)
- CLCNKB (chloride voltage-gated channel Kb)
- CNDP2 (carnosine dipeptidase 2)
- COG2 (component of oligomeric golgi complex 2)
- CREB3L1 (cAMP responsive element binding protein 3 like 1)
- CROCC (ciliary rootlet coiled-coil, rootletin)
- CSTF2 (cleavage stimulation factor subunit 2)
- CTRB2 (chymotrypsinogen B2)
- CYB561 (cytochrome b561)
- CYP3A43 (cytochrome P450 family 3 subfamily A member 43)
- DCK (deoxycytidine kinase)
- DCUN1D4 (defective in cullin neddylation 1 domain containing 4)
- DPM2 (dolichyl-phosphate mannosyltransferase subunit 2, regulatory)
- DPM3 (dolichyl-phosphate mannosyltransferase subunit 3, regulatory)
- DSN1 (DSN1 component of MIS12 kinetochore complex)
- EMX1 (empty spiracles homeobox 1)
- ERAP1 (endoplasmic reticulum aminopeptidase 1)
- ERG (ETS transcription factor ERG)
- ESR1 (estrogen receptor 1)
- FAM50A (family with sequence similarity 50 member A)
- FN1 (fibronectin 1)
- GABRP (gamma-aminobutyric acid type A receptor subunit pi)
- GMPS (guanosine monophosphate synthase)
- GNAS (GNAS complex locus)
- GNG5 (G protein subunit gamma 5)
- GYG2 (glycogenin 2)
- HESX1 (HESX homeobox 1)
- HIF1A (hypoxia inducible factor 1 subunit alpha)
- HLF (HLF transcription factor, PAR bZIP family member)
- HLTF (helicase like transcription factor)
- HMBS (hydroxymethylbilane synthase)
- IFNA2 (interferon alpha 2)
- IFT81 (intraflagellar transport 81)
- IGHM (immunoglobulin heavy constant mu)
- KNL1 (kinetochore scaffold 1)
- LARP4 (La ribonucleoprotein 4)
- LGMN (legumain)
- NR4A3 (nuclear receptor subfamily 4 group A member 3)
- NREP (neuronal regeneration related protein)
- OPLAH (5-oxoprolinase, ATP-hydrolysing)
- OXA1L (OXA1L mitochondrial inner membrane insertase)
- PAIP1 (poly(A) binding protein interacting protein 1)
- PIN1 (peptidylprolyl cis/trans isomerase, NIMA-interacting 1)
- PMM2 (phosphomannomutase 2)
- PRLH (prolactin releasing hormone)
- PSMB10 (proteasome 20S subunit beta 10)
- QTMAN (queuosine-tRNA mannosyltransferase)
- RAI14 (retinoic acid induced 14)
- SBSPON (somatomedin B and thrombospondin type 1 domain containing)
- ST6GAL1 (ST6 beta-galactoside alpha-2,6-sialyltransferase 1)
- STAT5B (signal transducer and activator of transcription 5B)
- TG (thyroglobulin)
- TMEM267 (transmembrane protein 267)
- TSPAN4 (tetraspanin 4)
- ZNF132 (zinc finger protein 132)
- ZNF512B (zinc finger protein 512B)
